Aging-Exacerbated Demyelinating Microglia-Derived Alleviation GSE129000 3
Mus musculus, Enrichr library RNAseq Automatic GEO Signatures Mouse

Study: GSE129000
Set type: genes differentially expressed between conditions of a GEO RNA-seq study

Up-regulated or higher (250):
Slc37a2, Ptbp1, Ftl1, Man2a1, Spp1, Ly86, Cdk6, Clec4d, Anpep, Mcl1, Anxa2, Cd300lb, Lilrb4b, Anxa3, Lilrb4a, Ptbp3, Hcar2, Sla, Ncapg2, Lhfpl2, Ccl2, Slc43a3, Ctsz, Ccnb1, Ddi2,
Dab2, Pabpc1, Nrcam, Plxnc1, Flna, Cd53, Cd93, Myadm, Cd300c2, Prss46, Fam111a, Nusap1, Fabp4, Clec7a, Msn, Ccl7, Apoc2, Mmp27, Capg, Rnase4, Cybb, Dock2, Iqgap1, Marcks, Nrp1,
Osbpl8, Tgfbr2, Ldha, Asah1, Pik3r5, Uhrf1, Rrm2, Fyb1, Fxyd5, Coro1c, Nceh1, F13a1, Gcnt2, Ctsb, Ifngr2, Msr1, Lcp2, Fcer1g, Golm1, Septin11, Dlgap5, Kpna2, Lyz1, Rnf128, Rbm47,
Gngt2, Colgalt1, Kif20a, Cers6, Ap3s1, Ccnd1, Arhgap19, Spcs3, Mtpn, C3ar1, Kif11, Lipa, Lmnb1, Atf3, Rab32, Itga6, Itpripl2, Arhgdib, Mpp1, Scpep1, Wfdc17, Fcgr2b, Hexa, Fnip2, Frrs1,
Edem1, Creg1, Arhgap30, Thbs1, Ctsc, Casp1, Ezr, Ncf2, Grn, Pik3cg, Stom, H2-Eb1, Mpeg1, Hpgds, Ccl9, Fblim1, Dock8, Mki67, Ncaph, Fli1, Tlr13, Cmtm3, Samsn1, Actr3, Npl,
Dbf4, Spg21, Ptpn6, Bst1, Stab1, Tlr7, Tnfrsf1b, Btg1, Tgif1, Tm4sf1, Srgn, Lyz2, Rbms1, Nckap1l, Tnfaip8, Cd48, Soat1, S100a11, Tnc, Tent5c, Ctsl, Gpsm3, Mob1a, Plxnd1, Alox5ap,
Adam17, Ctsa, Serpina3n, Hmgb2, Plek, Cstb, Adcy7, Ptprc, Rab8b, Ggta1, Ripk1, Fcgr3, Ckap2l, Mertk, Hif1a, Arpc1b, Mdfic, Slc11a1, Cd44, Cd300a, Csf2rb, Sdcbp, Slc25a24, Gns, Adgre1,
Lair1, Rab7b, Anxa4, Pclaf, Lpl, Cd84, Laptm5, Slc31a1, Ccna2, Psap, Lmo2, Ms4a6d, Gcnt1, Prc1, Ctss, Rap2b, Ms4a6c, F7, Bub1b, Tpx2, Blnk, Pirb, Tgfb1, Chst11, Myof,
Atp6v0e, Tm6sf1, Cd68, Rap1b, Hexb, Myo1f, Ifitm2, Lat2, Slc7a8, Ifi30, Dhrs3, Ccl6, H2-D1, Abca1, Tmpo, Plin2, Vim, Clec12a, Chil3, Havcr2, Cdk1, Plcg2, Fn1, Cd9, Mafb, Lyn,
Top2a, Eif1a, Ctsh, Fabp5, Itgb1, B2m, Ly9, Sgpl1, Pla2g15, Lasp1, Tpm4, Cyfip1, Mfsd1, Efhd2, Cd36, Raet1d, Lcp1, Cebpa, Emp1, Igf1, Cd74, Pbk, Gusb, Trim25

Down-regulated or lower (250):
Gnai1, Slc24a2, Ncs1, Map7, Kctd3, Atp1b1, Rcbtb1, Cplx1, Ppm1e, Sema6d, Eml1, Zcchc18, Pak1, D16Ertd472e, Snap25, Fads6, Ca2, Agt, Mapt, Camkk1, Cnp, Trim2, Gabrg2, Mcf2l, Tmem151a,
Nap1l5, Pdgfd, Slc7a14, Pigh, Plekhb1, Fa2h, Faah, Reep1, Kcna6, Dip2a, Kcnn2, Ndrg3, Kif21a, Pex5l, Rcan2, Larp6, Tppp3, Lrrc49, Sv2b, Fez1, Pard3, Sv2a, Sparcl1, Gria3, Scn8a, Arrdc3,
Bcan, Tspyl4, Mmd2, Elmod1, Mag, Slain1, Psd2, Prr5l, Enpp2, Fgf1, Erbb3, Rufy3, Brsk2, Ttyh2, Adcyap1r1, Slc1a3, Slc12a5, Cmtm5, Fntb, Map1a, Gstm7, Ndrg4, Jam3, Gjb1, Jph4,
Ncam1, Sccpdh, Dnajc6, Gnao1, Etv1, Ndrg1, Kif5a, Tmcc3, Serpinb1a, Paqr6, Lgi1, Clmn, Slc6a9, Ppp1r1b, Ntsr2, Stk39, Hapln4, B3galt5, Kcnj14, Tmem63a, Fam131b, Tmem278, Etnppl, Tprkb, Mbp,
Acsl3, Parm1, Crebrf, Aldoc, Ppp2r2b, Plp1, Cbx7, Bace1, Mapk8ip2, Cep97, Csrp1, Shisa4, Dnm3, Mapk8ip1, Dffa, Mapre2, Pacsin3, Pik3ip1, Fgfr2, Cldn10, Smco3, Pfn2, Rgs4, Lgi3, Aspa,
Mal, Slc48a1, Ttll7, Camk2n1, Chodl, Mapre3, Nefl, Spart, Unc80, Pink1, Pacs2, Mgat3, Cdip1, Rap1gds1, Epdr1, Mob3b, Dkk3, Pdk2, Kif1b, Mog, Art3, Ephb1, Clgn, Cdh12, Syt7,
Itih3, Dusp15, Aldh5a1, Rhou, Caln1, Pls1, Edil3, Ptprd, Rtn3, Faim2, Myoc, Gja1, Nipal4, Acss2, Epn2, Slc5a7, Nkain2, Gpr37, Tmem255a, Map7d2, Sox8, Gprc5b, Desi1, Tyro3, Scd2,
Camta1, Tagln3, Atp8a1, Rab37, Mlc1, Efnb3, Mapk10, Snph, Prickle1, Spock3, Pygb, Kcnk3, Hhip, Kif5c, Elovl7, Aif1l, Ablim2, Rab11fip4, Unc5b, Arsg, Ttyh1, Tmeff1, Pgbd5, Ndrg2, Kcng4,
Ca14, Id4, Cntnap2, Phlpp1, Rspo2, Septin4, Mturn, Spock1, Syt11, Lrrc1, Nrip3, Rhob, Phactr1, Abca2, Map1b, Qdpr, Tmcc2, Adam23, Map6d1, Slc25a27, Pip4k2a, Plaat3, Prickle2, Epb41l3, Rnd2,
Cdkn1c, Nell1, Snrpn, Mtus1, Pllp, Opalin, Adam11, Otud7b, Ppp2r2c, Cpox, Ank2, Padi2, Pak5, Hopx, Gab1, Nkain4, Hspa12a, Scn4b, Dnaaf9, Tspan2, Cacng2, Atp1a2, Osbpl1a, S100b
